CPC002 VCAP 6H-pravastatin sodium salt-10.0
Homo sapiens, Enrichr library LINCS L1000 Chem Pert

Set type: genes differentially expressed after treatment with a drug or compound
Resource: https://clue.io/

Up-regulated or higher (32):
- DNAI2 (dynein axonemal intermediate chain 2)
- CYP2A7 (cytochrome P450 family 2 subfamily A member 7)
- UTP25 (UTP25 small subunit processome component)
- GBE1 (1,4-alpha-glucan branching enzyme 1)
- REX1BD (required for excision 1-B domain containing)
- CHRNA3 (cholinergic receptor nicotinic alpha 3 subunit)
- GLP2R (glucagon like peptide 2 receptor)
- DOK4 (docking protein 4)
- CLCN4 (Cl-/H+ antiporter 4)
- CPS1 (carbamoyl-phosphate synthase 1)
- CYP1A1 (cytochrome P450 family 1 subfamily A member 1)
- MTCL1 (microtubule crosslinking factor 1)
- BOP1 (BOP1 ribosomal biogenesis factor)
- B4GALT1 (beta-1,4-galactosyltransferase 1)
- ACTL8 (actin like 8)
- SPAG4 (sperm associated antigen 4)
- APOA1 (apolipoprotein A1)
- CAPZA2 (capping actin protein of muscle Z-line subunit alpha 2)
- C2CD2 (C2 calcium dependent domain containing 2)
- FOXG1 (forkhead box G1)
- GNAS (GNAS complex locus)
- PCK2 (phosphoenolpyruvate carboxykinase 2, mitochondrial)
- ADRA1A (adrenoceptor alpha 1A)
- CACNA1C (calcium voltage-gated channel subunit alpha1 C)
- C11orf71 (chromosome 11 open reading frame 71)
- ARHGAP33 (Rho GTPase activating protein 33)
- LAGE3 (L antigen family member 3)
- FN1 (fibronectin 1)
- BCR (BCR activator of RhoGEF and GTPase)
- BABAM2 (BRISC and BRCA1 A complex member 2)
- DPH2 (diphthamide biosynthesis 2)
- DNAH3 (dynein axonemal heavy chain 3)

Down-regulated or lower (32):
- ADCK2 (aarF domain containing kinase 2)
- ANK1 (ankyrin 1)
- ANKRA2 (ankyrin repeat family A member 2)
- ATP1B1 (ATPase Na+/K+ transporting subunit beta 1)
- ATP2B4 (ATPase plasma membrane Ca2+ transporting 4)
- BIRC5 (baculoviral IAP repeat containing 5)
- CCDC91 (coiled-coil domain containing 91)
- DCAF11 (DDB1 and CUL4 associated factor 11)
- EPHX2 (epoxide hydrolase 2)
- GABPB1 (GA binding protein transcription factor subunit beta 1)
- HMOX1 (heme oxygenase 1)
- HYOU1 (hypoxia up-regulated 1)
- ID3 (inhibitor of DNA binding 3)
- ID4 (inhibitor of DNA binding 4)
- JAM2 (junctional adhesion molecule 2)
- L1CAM (L1 cell adhesion molecule)
- MYCBP2 (MYC binding protein 2)
- NENF (neudesin neurotrophic factor)
- NOX4 (NADPH oxidase 4)
- NPM1 (nucleophosmin 1)
- NQO2 (N-ribosyldihydronicotinamide:quinone dehydrogenase 2)
- NR0B1 (nuclear receptor subfamily 0 group B member 1)
- NR0B2 (nuclear receptor subfamily 0 group B member 2)
- NTRK2 (neurotrophic receptor tyrosine kinase 2)
- OGFRL1 (opioid growth factor receptor like 1)
- PPP2R5D (protein phosphatase 2 regulatory subunit B'delta)
- PTMA (prothymosin alpha)
- RELB (RELB proto-oncogene, NF-kB subunit)
- RENBP (renin binding protein)
- SLC27A3 (solute carrier family 27 member 3)
- SYNRG (synergin gamma)
- TCF3 (transcription factor 3)
